Set: trichostatin A-2835
Species: Homo sapiens
Database: Harmonizome dataset CMAP Signatures of Differentially Expressed Genes for Small Molecules
Set type: small molecule perturbation
Association: gene-small molecule associations by differential expression of gene following small molecule perturbation
Measurement: gene expression by microarray

Increased expression (100):
ACSBG1, ADD3, AHNAK2, ALCAM, ALDOC, ANG, ARMCX2, ASAP3, ATP7A, CCDC68, CDKN2D, CEP112, CLGN, CLMN, CORO1A, CRISPLD2, CSRP2, CXADR, CYLD, CYP46A1, DHRS2, DIXDC1, DLX2, DNAJB4, DNAJC12,
DNAJC6, DPYSL4, DYRK3, EFNB3, ELOVL4, EPOR, FSCN1, FYN, GABARAPL1, GEM, GFPT2, GLRX, GMPR, GRK5, HEY1, HOXA1, HSD17B11, HSPA2, ID4, IFI6, IGFBP3, KIAA0513, KLHL24, LIMA1, LMCD1,
LYST, MAP1B, MAPRE2, MITF, MLF1, MMD, MT1X, NEAT1, NPC1, OASL, PADI3, PCDH9, PIK3CD, PLAC1, PLIN2, PMEL, PRPH, RAI2, REEP1, RGL1, RGS2, RNASE4, RND1, RNFT1, RPL3L,
RPS6KA5, RTN2, RUNDC3B, SELENOP, SERPINB5, SERPINB9, SERPINE2, SERPINI1, SH3GL3, SHFL, SIRT4, SLC17A7, SLC30A3, ST3GAL5, STON1, SYT11, TUBA4A, TUFT1, TXNIP, ULBP2, WDR19, ZCCHC24, ZDHHC11, ZNF10, ZNF204P

Decreased expression (99):
- ACKR3 (atypical chemokine receptor 3)
- ADNP (activity dependent neuroprotector homeobox)
- AEN (apoptosis enhancing nuclease)
- AMIGO2 (adhesion molecule with Ig like domain 2)
- AP5S1 (adaptor related protein complex 5 subunit sigma 1)
- BANP (BTG3 associated nuclear protein)
- BCAR3 (BCAR3 adaptor protein, NSP family member)
- BRINP3 (BMP/retinoic acid inducible neural specific 3)
- CALHM2 (calcium homeostasis modulator family member 2)
- CASD1 (CAS1 domain sialic acid O acetyltransferase 1)
- CBFA2T3 (CBFA2/RUNX1 partner transcriptional co-repressor 3)
- CCND1 (cyclin D1)
- CHKB (choline kinase beta)
- COIL (coilin)
- CTCF (CCCTC-binding factor)
- CTDSP1 (CTD small phosphatase 1)
- CUL1 (cullin 1)
- CXCL12 (C-X-C motif chemokine ligand 12)
- CYP26A1 (cytochrome P450 family 26 subfamily A member 1)
- DKK1 (dickkopf Wnt signaling pathway inhibitor 1)
- EFNA1 (ephrin A1)
- EGR3 (early growth response 3)
- FJX1 (four-jointed box kinase 1)
- FOXA1 (forkhead box A1)
- FOXC1 (forkhead box C1)
- GABPB1 (GA binding protein transcription factor subunit beta 1)
- GATA3 (GATA binding protein 3)
- GMEB2 (glucocorticoid modulatory element binding protein 2)
- GPR87 (G protein-coupled receptor 87)
- GTF2IRD1 (GTF2I repeat domain containing 1)
- HIRIP3 (HIRA interacting protein 3)
- HIVEP1 (HIVEP zinc finger 1)
- INHBB (inhibin subunit beta B)
- INPP5E (inositol polyphosphate-5-phosphatase E)
- IRS1 (insulin receptor substrate 1)
- IRX5 (iroquois homeobox 5)
- KEAP1 (kelch like ECH associated protein 1)
- KMT5B (lysine methyltransferase 5B)
- LRFN4 (leucine rich repeat and fibronectin type III domain containing 4)
- LUC7L2 (LUC7 like 2, pre-mRNA splicing factor)
- LY6G5C (lymphocyte antigen 6 family member G5C)
- MCM9 (minichromosome maintenance 9 homologous recombination repair factor)
- MEPCE (methylphosphate capping enzyme)
- METTL16 (methyltransferase 16, RNA N6-adenosine)
- MPPED2 (metallophosphoesterase domain containing 2)
- MRM1 (mitochondrial rRNA methyltransferase 1)
- MSL1 (MSL complex subunit 1)
- MYC (MYC proto-oncogene, bHLH transcription factor)
- MYD88 (MYD88 innate immune signal transduction adaptor)
- NFIC (nuclear factor I C)
- NPY1R (neuropeptide Y receptor Y1)
- NR2F6 (nuclear receptor subfamily 2 group F member 6)
- NRIP1 (nuclear receptor interacting protein 1)
- NSMAF (neutral sphingomyelinase activation associated factor)
- NUAK1 (NUAK family kinase 1)
- P2RY6 (pyrimidinergic receptor P2Y6)
- POGK (pogo transposable element derived with KRAB domain)
- PPAN (peter pan homolog)
- PPRC1 (PPARG related coactivator 1)
- PRR15L (proline rich 15 like)
- PTPN9 (protein tyrosine phosphatase non-receptor type 9)
- RASGRP1 (RAS guanyl releasing protein 1)
- RBM23 (RNA binding motif protein 23)
- RRS1 (regulator of ribosome synthesis 1)
- SEMA4A (semaphorin 4A)
- SEMA4C (semaphorin 4C)
- SETD1B (SET domain containing 1B, histone lysine methyltransferase)
- SH2D4A (SH2 domain containing 4A)
- SLC6A14 (solute carrier family 6 member 14)
- SMARCB1 (SWI/SNF related BAF chromatin remodeling complex subunit B1)
- SNHG20 (small nucleolar RNA host gene 20)
- SREK1 (splicing regulatory glutamic acid and lysine rich protein 1)
- SRSF4 (serine and arginine rich splicing factor 4)
- STC2 (stanniocalcin 2)
- SUV39H1 (SUV39H1 histone lysine methyltransferase)
- TDRD3 (tudor domain containing 3)
- TLCD3A (TLC domain containing 3A)
- TMEM39B (transmembrane protein 39B)
- TOE1 (target of EGR1, exonuclease)
- TRIB3 (tribbles pseudokinase 3)
- TRMT2A (tRNA methyltransferase 2A)
- TRPS1 (transcriptional repressor GATA binding 1)
- TSKU (tsukushi, small leucine rich proteoglycan)
- TSSC4 (tumor suppressing subtransferable candidate 4)
- UBL4A (ubiquitin like 4A)
- UBTF (upstream binding transcription factor)
- WDR4 (WDR4 tRNA N7-guanosine methyltransferase non-catalytic subunit)
- WDR74 (WD repeat domain 74)
- XBP1 (X-box binding protein 1)
- YJU2 (YJU2 splicing factor homolog)
- ZBED1 (zinc finger BED-type containing 1)
- ZFHX3 (zinc finger homeobox 3)
- ZFP69B (ZFP69 zinc finger protein B)
- ZHX2 (zinc fingers and homeoboxes 2)
- ZIC1 (Zic family zinc finger 1)
- ZMIZ1 (zinc finger MIZ-type containing 1)
- ZNF692 (zinc finger protein 692)
- ZNF787 (zinc finger protein 787)
- ZNHIT2 (zinc finger HIT-type containing 2)
